Set: ARP-101
Species: Homo sapiens
Database: Enrichr library LINCS L1000 Chem Pert Consensus Sigs
Set type: genes differentially expressed after treatment with a drug or compound
Resource: https://maayanlab.cloud/sigcom-lincs/#/Download

Up-regulated or higher (246):
CCNG1, SKAP2, ANXA5, MMP12, CD99, DSE, OSER1, CALU, RPS27L, TUBA4A, SPP1, PDIA3, SLC39A14, MNDA, TSC22D3, PTX3, CYB5A, KDM3A, SEC24D, CSTA, DPYSL2, PDGFC, NUPR1, OAZ1, TMT1A,
KRT23, PEG3, ADAM9, SLC2A1, FTL, LMO4, KRT8, RSL24D1, SLC31A1, UPP1, DDIT3, FTH1, GCHFR, SEC24A, AMPD3, EIF2S2, SAP30, ITGAM, BEX1, FOXD1, GLRX, ISG20, STC2, HSPA13, CD86,
TSPAN8, BMP2, BTG1, ENO2, KLF2, PENK, PGK1, PCOLCE2, SLC7A1, GOLPH3L, HBB, PDGFA, AKR1C2, SPAG4, HMOX1, PRSS8, AK4, FSCN1, SHMT2, RIOK3, SERPINE2, CREB3L1, PHGDH, DNAJB9, PPP1R3C,
TIMM9, HERPUD1, AOC1, COXFA4L2, ENPP2, DDIT4, ARPC2, BCL2L1, NUCB2, SEC61G, SCN3A, SLC7A11, PDCD10, EGLN3, SERINC5, MAP4K4, UGDH, INSIG2, EDEM1, INSIG1, MME, ARMCX3, SRPX2, SLC33A1, CD58,
MUC5AC, MTHFD2, IKZF1, MXI1, NCF2, SLC16A1, UXT, EIF2AK3, FBN2, MSMO1, CCNG2, PIR, VEGFA, MS4A3, PPIB, RRAGD, CRIP1, GDF15, IL6, GCH1, BNIP3, BCL2A1, IRS2, HSPA8, SULT1C2,
MMP1, CNIH1, KCNE4, EIF2S3, PGAM1, NPTN, TNFAIP8, MUC5B, ADM, HEPH, GJA1, LOX, SLC1A1, ALCAM, SLC2A3, PIP5K1B, SSR3, S100P, GNS, CTSE, PPM1A, CYP51A1, TMEM14B, PHLDA1, STAR,
GBE1, G0S2, GNAI1, MICAL2, TMBIM6, COL11A1, LARP6, PFKFB3, COCH, ASS1, OGFRL1, HSPA5, PSPH, P4HB, PCSK6, ALOX5AP, JMJD6, CHAC1, PDK1, LY96, DHCR7, XPOT, DUSP5, TNFAIP6, AGTR1,
P4HA2, PLIN2, ACKR3, FADS1, GPX2, HK2, F13A1, LYZ, DHRS2, EIF1B, ALDOA, BNIP3L, DLK1, EVI2A, TMEM258, SLC35E3, SLC6A8, CEBPG, IDH1, EIF4EBP1, SCD, SPINT1, CDKN1A, TM9SF2, CA2,
SIAH2, AKR1C3, TFPI, HMGCS1, SPINK1, SERPINA1, ENO1, CD55, TFRC, CST1, CD52, ALDOC, CA9, PSAP, HAPLN1, PHLDA2, ARHGEF2, SMCO4, RGS16, MKNK2, MORC4, TMEM45A, FAM162A, HILPDA, MORF4L1,
PRDX4, SERP1, JUNB, FCGBP, SLC39A8, LMBRD1, E2F2, ALOX5, GOLT1B, TMED5, PLOD2, TNIP1, MXRA7, AKR1C1, ATP2B1, PELO, RAD23B, MMP9, P4HA1, AP3S1, CTSH

Down-regulated or lower (242):
RUVBL2, CD9, CNOT4, TCERG1, TACC3, CYC1, CDC37, RBP1, SPRR1B, DNAJC2, OXA1L, CLCA2, GCDH, ST6GALNAC5, PILRB, MAN1C1, CRABP2, PIN1, COL4A5, BRINP3, ARHGDIB, MCOLN1, UPK1B, IPO9, MID1,
CTPS1, RERE, TNPO3, SNRNP70, ADARB1, NOP56, IFI44L, AASS, SDHA, CDK5RAP3, TROAP, TBC1D8, SFRP1, SRSF10, SLC26A2, ACIN1, IFIT1, PBX1, PNMA8A, LAMP3, IDH3B, HMMR, NCAM1, CNPY3, ADAM10,
POSTN, RGS5, HERC5, SMARCC2, AKAP1, NUDT9, ASPN, NVL, ZNF331, PRAME, PDP1, UBR7, TARDBP, MN1, UBE2S, GBP2, NDUFA5, COG2, CD2, MSL1, FANCG, CALM3, KLK5, ZCCHC14, BCLAF1,
MXRA5, PRC1, MAF, HERC6, IGSF3, LRIG1, GRB14, IGF1, CXCL14, MTERF3, PROCR, FBXL12, RBM5, CENPF, LUC7L, SGK1, GOT2, HMGB1, BUB1, SVIL, KRT6A, NCAPH, UNC13B, TFAP2C, PFKM,
EHBP1, PLTP, HJURP, KIF15, POLR2J, STUB1, ODC1, UBE2C, ABCC10, NBEA, TPX2, HNRNPAB, ST3GAL5, COQ9, TACSTD2, EPHX2, PLK1, RBM28, LARS2, RBM25, GALNT11, DDX39A, CFAP298, UBE2G2, KIF20A,
ESR1, FLRT3, KANK1, CD8A, ST6GAL1, CHERP, SPON1, ALDH1A2, SPRR3, CDC25B, FTSJ3, TRAF5, METTL17, KIF22, CIT, RPS6KA5, KIF18B, KRT13, CTBP2, RARRES1, DLGAP5, SCRIB, IFI44, NAA15, GPD1L,
SUPT16H, GLDC, RRS1, IFT57, RBM6, STAT3, COPS7A, TUFM, VPS16, ASRGL1, AIFM1, PUF60, CYP4B1, KIF2C, PPM1G, NME4, CCNA2, DOCK4, TKTL1, DZANK1, DHX30, ALDH1A3, POLR3E, NELFCD, NELL2,
ZGPAT, MCM3, NFATC4, CFI, INTS8, MYOF, CCNF, GGA1, EIF4G3, AKAP8, FMO2, PRKAR2B, FUS, EZH2, DHRS3, PODXL, MGP, LUC7L3, ZNF638, S100A8, NAT10, TARBP1, NUSAP1, MTX2, PSRC1,
EFNB2, TGM2, TFPI2, DKC1, MX1, KRT5, ZNF185, RPL10, SRSF1, FASTKD1, ADGRA3, CDK5RAP1, EWSR1, HMG20B, ISYNA1, RABEP2, TLN1, GABBR1, ADA, MTRR, PGGHG, NTS, TFCP2, GNAS, NCOA1,
MYCL, NOC2L, SLIT2, NYNRIN, VTCN1, GRWD1, PNN, DLD, NOP16, MEIS2, SRRT, BRD9, SMARCA1, METTL3, GBP1, LUM, KIF14
